# Norwalk Virus_HG23_19515767_GSE15520

Organism: Homo sapiens
Source: Harmonizome dataset GEO Signatures of Differentially Expressed Genes for Viral Infections
Set type: virus perturbation
Association: gene-virus associations by differential expression of gene following viral infection
Measurement: gene expression by microarray

Increased expression (300):
OAT, PPP1R15B, TNFRSF10A, EXOSC7, PRDM15, CUTA, SSR4, INAVA, NUPR1, PGCKA1, BRI3, LINC00467, IFFO2, KRT10-AS1, LRRC61, SLC25A33, SRPRB, SETD7, FAM24B, AP3S2, HSD17B10, PIK3R3, CC2D2A, CARD18, IRX3,
GNAQ, PPTC7, HMOX2, UBE2K, MRPL34, BCAR3, C1orf50, FRAT2, PRKX, CES1, STAU1, PMVK, MRPS21, NUBPL, CUEDC2, EDC3, GPHRA, LIX1L, ARL8B, ENPP2, ABHD15, LINC00574, CYFIP1, EIF6, MGAT4B,
GCLM, HEATR5A, CRBN, POGLUT2, ZSCAN16, FGG, DPP8, THRB, REEP6, TIMP3, SERPIND1, PPP1R14A, RBM23, OPN3, MT1X, CYSTM1, AKR1B1, SPIN1, OIP5-AS1, ZBTB7C, GPX4, KRT10, NRG3, TMEM33, ACTR10,
SMARCC1, BCAS2, SLC44A3, ARIH1, DHCR24, ZFP36L2, MPC2, C15orf40, NR3C1, TYK2, COQ5, RAMP1, PON1, MRPS25, CDC16, AKR1D1, KLB, NDUFS2, UGT8, THAP10, LOC440864, NAA10, LOC100506406, NAT14, ATP6V0C,
PQBP1, GREB1L, ARMCX6, ZNF652, KHDRBS1, PPP2R5D, GTSF1, FOXN3, SON, PPIP5K1, PI4KB, CERS4, MBTPS1, SSR1, TLE5, CPE, COQ10A, HSPA6, CNN2, GPX1, DPM3, MAN1C1, GATA4, IPO9, AK3,
UBE2Q1, PRDX2, GLB1, NMI, AKAP13, ECI1, SPEN, DET1, OXSM, HIVEP1, SKIDA1, UQCRC1, GIPC1, SDF4, TSPAN5, RSL1D1, AKR7A3, STXBP1, PLAGL2, BTD, FAM20B, ZFP90, ALKBH4, CYP1B1, UBQLN2,
ZNF823, FAM162B, GLDC, ACF, GNL2, ZNF346, ZCCHC14, DPH3, PLEKHA3, ELF1, CCDC22, ACAA2, PLPP5, P2RY8, ACER3, ATP9B, CSDE1, KARS1, SLC7A6OS, BTBD3, NME6, VKORC1, CNOT4, AIFM2, RBM8A,
RNPEP, GNL3L, DAO, LOC285638, UBE2D4, GLRX2, TMEM50A, ATP6V0D1, DIPK1C, GUF1, HSDL1, SERPINF1, METAP2, COQ7, GPRC5C, SRD5A3, FBXO31, GAD1, ADCY9, IDH3B, TAOK2, MYCBP2, NANP, ZNF766, EIF1B,
CCDC12, POLR3C, KCNAB1, MTX2, AKAP8, ZNF394, ARF4, EMC4, PIGF, STIM2, ZBTB8A, GRHPR, BANP, TRAPPC5, CGRRF1, FEM1B, EFL1, MCUB, RNF111, FAM174C, LRRC28, ANKRD49, GNPDA2, ORC2, ZWILCH,
SLC39A1, COX5A, CYP27A1, BAZ1A, SLC27A6, PRKAR1B, ELOB, FGFR3, SLC35B4, SMIM3, UQCRH, PTPMT1, MKNK2, CNKSR2, PAIP1, ZNF266, GDI1, NIPA2, ILF3-DT, FAM53C, COMMD3, LIMCH1, GPRASP2, EIF3G, MAMLD1,
TPTE, ZNF589, FANCF, SEPTIN6, CCNB1IP1, NDUFC1, SNUPN, CEP85, NDFIP1, PSMF1, TPR, GRIN2C, TRANK1, GOLGA7, HERPUD1, MIMS2, SS18L1, PPP1R14C, SLC35D1, TARS2, CYP2B6, TMEM106C, CNNM2, PHF23, TSEN34,
CYB5R4, ATP6V1B2, SRP19, XRN2, ZNF443, TBC1D20, TFE3, SLAIN2, ALDH7A1, BRAF, NFS1, ARRB1, DUSP9, SMYD3, PRICKLE2-AS3, MTCH2, DDX51, TCTA, RCCD1, SUV39H1, ZNRF2, WDR81, GPD1L, SIDT2, TNFSF9

Decreased expression (300):
VCAN, PNPT1, RCN1, MEIS3P1, KRT19, RUFY2, ESAM, VAMP8, NDUFS8, ZDHHC5, GJC1, KICS2, NUDT5, GJA1, GPS2, PLOD2, CCDC43, ALKBH8, PPP6C, CSTA, NAP1L1, APOL3, PCYOX1, PIH1D1, ERO1A,
PSME4, CD46, RASA2, TOP6BL, PABPC4, PRPSAP2, PLOD1, ANKMY2, PHLDA1, RBM4, PATL1, TAF9B, MRPS22, COX6B1, PSMB5, ODC1, TOX4, ESRP1, COA5, MED11, SRP72, RWDD2B, HSD17B2, MIMS1, SSR3,
POLR2H, SOWAHC, OPA1, SLC6A9, CNIH4, TFDP2, LSM3, ANAPC2, DANCR, GNL1, AP1M2, ATP2B4, HDHD2, NIPBL, RABEP1, POLG, FIS1, ANGPTL2, PFKM, ACOX3, GSTA1, GNAS, MCCC1, RAB28, PAX9,
TRAM1L1, STX12, LAPTM4B, COXFA4, IARS2, METTL8, DPYSL3, ARMC1, SLC44A5, CCDC47, TBC1D23, PAIP2B, LRSAM1, PITX2, TWSG1, KIAA1191, HSD17B8, LOC729291, HP, RPL39L, DCAF4L2, MORC4, SRPK1, PPIG, EML3,
DDX21, DCTD, PSAPL1, CS, LIN52, UNC50, SH3KBP1, ARHGAP18, PSENEN, MGAM, RBP2, ZNF43, PRPF40A, TIMMDC1, RARS2, MFSD1, PTER, TNFRSF21, ZNF48, SGPL1, SAT1, AP3M1, CEMIP2, PDLIM3, NUCB2,
RPL36AL, SNHG16, PPA1, PLA2G7, H3-3B, ANGPT1, ZNF595, NDUFB8, MYL12A, COPZ1, ZNF319, SEPHS1, BEX1, REXO4, RPL7A, ATG3, PAPSS1, BNIP1, SCGN, ANKS1A, RPL23, KLHL15, GLO1, AQP3, GSR,
DZIP3, MSI2, TOR1B, TGFBR3, DPP3, GRB14, PKD2, EBAG9, TUBD1, TRIM37, KGD4, RHOU, RCN2, DUSP6, NTS, DSC2, RNGTT, ACVR2A, CYB5D1, CRYBG3, UBR5, ATP5MG, PPP6R3, PTRHD1, PEX13,
C8A, SET, TBC1D30, PPP3CA, NDUFA8, MTIF2, C1orf198, PDCD10, HPX, CD63, C17orf100, PFDN6, PWWP3B, MRPL55, RPS5, CEACAM1, MGAT4A, RC3H2, EXOSC8, KIAA0894, SUB1, POLB, NT5C, TSG101, TCP1,
PALM2AKAP2, RPL24, ATP9A, ODAM, AHSG, MRPL30, CCT8, RASSF3, PSMA4, CDKL3, SUOX, ASPH, PAF1, PRDX4, HIGD2A, TRPM6, NECAP1, PCSK5, RPL23AP32, RPGR, PARD3, SDC2, ACSS3, ZDHHC23, MZT2B,
FTH1, TFF1, POLG2, PTRH2, LOC283112, MPDZ, WIF1, ABCA1, KCMF1, IFNAR2, PLAGL1, PPP4R2, GBA3, ALAD, ST13, TMEM107, SELENOH, ANAPC11, GTF2E1, H2BC6, ZNF24, SENP2, DYRK2, HGD, FBXL20,
IGFLR1, UNC119B, ATF6B, U2AF2, ZBTB26, FASTKD3, PDGFRL, ERLEC1, RNF149, GDAP1, ZBTB12, NUAK1, SRR, IGLL3P, SUSD4, ROBO1, RPS26, STRADA, FNIP1, IL1R2, MARK1, GALC, DMKN, TSPAN8, PDCL,
TOMM70, COPS7A, RPS9, E2F5, JKAMP, OPA3, SYAP1, BLOC1S1, EXT2, PTBP3, ZER1, RSRC1, RND3, GAPVD1, PIP4K2C, GPAA1, MRPL14, MPP1, MED19, AKAP11, DDX3X, KCNC4, RBIS, MT-ND6, MRPL21

Study: GSE15520
Link: http://www.ncbi.nlm.nih.gov/geo/query/acc.cgi?acc=GSE15520
